# TTLL6

Organism: Homo sapiens
Source: Harmonizome dataset CM4AI KOLF21J CRISPRi Gene Perturbation Atlas
Set type: gene perturbation
Association: gene-gene perturbation associations by differential expression of gene A following perturbation of gene B
Measurement: gene expression by RNA-seq

tubulin tyrosine ligase-like family member 6.  (NCBI Entrez Gene Database, 284076)

Increased expression (260):
ITGAL, HEATR9, PIH1D2, GBP4, MYH7B, SLC51B, LGALS7B, SLC6A13, PLA2G12B, CD200R1, LY96, CSTL1, OR14A16, RTBDN, SLC26A4, GPR52, ALDH8A1, SMIM45, HCRT, RASSF10, AQP3, PVRIG, CDH5, TMA7, TM4SF20,
NTRK1, UNC13C, GJA3, PCDHB7, OR8A1, FOLR1, ASB15, UGT1A5, CYP2E1, PPBP, RRAD, PEAR1, CRX, TTLL2, TCP11, TMC3, RPEL1, C2orf78, CSNK2A3, TPPP, THEMIS, EPHB3, CELA1, FSCN2, RSPO3,
OR2J3, PAX6, OLIG3, RSPO1, ARSF, POSTN, TRPV6, ABCG5, F7, RNASE6, LIPK, CIMIP4, H1-6, EIF2S3B, HAO2, LTB4R2, PIM3, MGAM, HTRA4, OR9H1, LMNTD1, FYB1, GUCY1A1, AJM1, LY6S-AS1,
LRRC8C-DT, DEFB109B, CFAP97D2, SPAAR, SMIM31, SERTM2, IQCN, WDR97, TMPRSS7, PROZ, OR52K2, OVOL3, CYP3A4, CBLN2, FCGR2B, UTP23, CELA2A, CLDN2, CCDC17, TUBA3E, TLR8, SLC45A2, SLC12A3, GCSAM, CCDC42,
ACE2, ABCB11, GDF9, TAS1R1, PLD4, BARX2, CCR3, RPS18, TPRX1, FIBIN, TF, CMTM2, CHRFAM7A, OR13A1, NTSR2, SIGLEC11, WDFY4, ALOX5AP, CARNS1, PATE1, OR5B3, RTN4RL1, TEX36, MYLK2, GJC2,
DES, BSPH1, LRRN4, KAZALD1, SLC7A9, GLOD5, CYSLTR1, VWA3B, TNR, IL22, CST5, SEC14L3, IL9R, KCNA7, ETV3L, FNDC8, TFAP2A, PCDHGB4, GOLGA8N, PPP1R3G, CRTAM, KRTAP13-4, RIIAD1, ADAMTS12, PITX2,
NLRP11, NKX6-1, ZNF648, PDK4, BPIFB4, IRX1, ART4, TMEM184A, KRTAP10-7, TPH1, TGM6, PRSS21, SHBG, SPDEF, NYX, LMAN1L, MTX1, SLC24A5, DNAJB12, PDRG1, ZNF521, H2AC25, ATP6V1C2, EML3, LAMC2,
HTATIP2, KCNK5, ISG15, PCED1B, SERPINB3, ACKR3, RGPD3, GEMIN4, SLC22A6, CLEC4A, MED22, OTUD6B, CCL26, EGFL8, ETNK2, VPS52, ZBTB11, SYT14, MYNN, TUBG2, BNC2, BSX, ALOXE3, RPN2, GTF2E2,
LAMA1, TMEM70, SERAC1, PDE8B, MTERF1, FBXL16, EIF1AD, REV3L, DMKN, PEG10, GNG11, INPP5D, SYT2, SSR4, HIP1R, SERPINB4, YWHAE, ENTREP1, POLR3G, SDHC, GABRG2, SRGAP3, AGO3, CALCR, TTC28,
TGOLN2, CDC34, ZNF551, RRAS, TRMT10B, BTBD8, LSM14B, NDUFB5, BTBD1, PUS3, RPL41, SLBP, CRYL1, CFL1, LAYN, TEDC2, KRT10, RSL24D1, RPS13, TOR1A, TRIM32, MLF1, TTC23, A1BG, DKK2,
PGBD4, TAL2, CACNA2D4, DUSP9, GPRASP3, S100A14, ODAD1, HPX, CDC42EP3, CETN2

Decreased expression (140):
- C2CD2L (C2CD2 like)
- C17orf100 (chromosome 17 open reading frame 100)
- C20orf203 (chromosome 20 open reading frame 203)
- TM6SF1 (transmembrane 6 superfamily member 1)
- ZFR (zinc finger RNA binding protein)
- FLNC (filamin C)
- ZNF583 (zinc finger protein 583)
- ZNF563 (zinc finger protein 563)
- APBB1IP (amyloid beta precursor protein binding family B member 1 interacting protein)
- PRKCSH (PRKCSH beta subunit of glucosidase II)
- CENPE (centromere protein E)
- ACSL6 (acyl-CoA synthetase long chain family member 6)
- KCNE5 (potassium voltage-gated channel subfamily E regulatory subunit 5)
- HERPUD2 (HERPUD family member 2)
- CCDC144A (coiled-coil domain containing 144A)
- RHBDF2 (rhomboid 5 homolog 2)
- MAFG (MAF bZIP transcription factor G)
- TTC36 (tetratricopeptide repeat domain 36)
- ROM1 (retinal outer segment membrane protein 1)
- SYCP1 (synaptonemal complex protein 1)
- PARP15 (poly(ADP-ribose) polymerase family member 15)
- IL17B (interleukin 17B)
- FLI1 (Fli-1 proto-oncogene, ETS transcription factor)
- MGARP (mitochondria localized glutamic acid rich protein)
- SLC44A4 (solute carrier family 44 member 4)
- MMP20 (matrix metallopeptidase 20)
- CLCN1 (chloride voltage-gated channel 1)
- RAPSN (receptor associated protein of the synapse)
- RAMP3 (receptor activity modifying protein 3)
- SLC39A4 (solute carrier family 39 member 4)
- FGF4 (fibroblast growth factor 4)
- TWIST1 (twist family bHLH transcription factor 1)
- GRM2 (glutamate metabotropic receptor 2)
- GLRA3 (glycine receptor alpha 3)
- LY6G5C (lymphocyte antigen 6 family member G5C)
- ZMYND12 (zinc finger MYND-type containing 12)
- TMEM139 (transmembrane protein 139)
- IL1A (interleukin 1 alpha)
- LEKR1 (leucine, glutamate and lysine rich 1)
- IMPG2 (interphotoreceptor matrix proteoglycan 2)
- B4GALNT1 (beta-1,4-N-acetyl-galactosaminyltransferase 1)
- OTOP2 (otopetrin 2)
- UBXN10 (UBX domain protein 10)
- CSF1R (colony stimulating factor 1 receptor)
- CITED1 (Cbp/p300 interacting transactivator with ED-rich tail 1)
- LMX1B (LIM homeobox transcription factor 1 beta)
- TEX29 (testis expressed 29)
- ZPBP (zona pellucida binding protein)
- SMIM41 (small integral membrane protein 41)
- TMEM238L (transmembrane protein 238 like)
- HNF1B (HNF1 homeobox B)
- BARX1 (BARX homeobox 1)
- SIDT1 (SID1 transmembrane family member 1)
- CEBPA (CCAAT enhancer binding protein alpha)
- MYH15 (myosin heavy chain 15)
- ZNF575 (zinc finger protein 575)
- IDO2 (indoleamine 2,3-dioxygenase 2)
- RBCK1 (RANBP2-type and C3HC4-type zinc finger containing 1)
- CATSPERT (catsper channel auxiliary subunit tau)
- IRF4 (interferon regulatory factor 4)
- NAV1 (neuron navigator 1)
- CLIC5 (CLIC family member 5)
- ZC2HC1A (zinc finger C2HC-type containing 1A)
- SF3A1 (splicing factor 3a subunit 1)
- USP54 (ubiquitin specific peptidase 54)
- QRFPR (pyroglutamylated RFamide peptide receptor)
- JAG2 (jagged canonical Notch ligand 2)
- KIAA0232 (KIAA0232)
- AFF4 (ALF transcription elongation factor 4)
- THBS2 (thrombospondin 2)
- SNCA (synuclein alpha)
- PLXDC1 (plexin domain containing 1)
- SYT9 (synaptotagmin 9)
- CENPK (centromere protein K)
- KCNIP2 (potassium voltage-gated channel interacting protein 2)
- PKP3 (plakophilin 3)
- PDP2 (pyruvate dehydrogenase phosphatase catalytic subunit 2)
- GABRP (gamma-aminobutyric acid type A receptor subunit pi)
- MARF1 (meiosis regulator and mRNA stability factor 1)
- TMEM165 (transmembrane protein 165)
- C12orf75 (chromosome 12 open reading frame 75)
- APOBEC3C (apolipoprotein B mRNA editing enzyme catalytic subunit 3C)
- POLB (DNA polymerase beta)
- PIP4K2A (phosphatidylinositol-5-phosphate 4-kinase type 2 alpha)
- CDH2 (cadherin 2)
- OLFM1 (olfactomedin 1)
- H3C6 (H3 clustered histone 6)
- NUS1 (NUS1 dehydrodolichyl diphosphate synthase subunit)
- CDKL3 (cyclin dependent kinase like 3)
- TMEM8B (transmembrane protein 8B)
- GSE1 (Gse1 coiled-coil protein)
- ZC3HAV1L (ZC3HAV1 like)
- NRIP1 (nuclear receptor interacting protein 1)
- DNAJC21 (DnaJ heat shock protein family (Hsp40) member C21)
- OTUD7A (OTU deubiquitinase 7A)
- EBAG9 (estrogen receptor binding site associated antigen 9)
- MICOS10 (mitochondrial contact site and cristae organizing system subunit 10)
- BTD (biotinidase)
- ADCK1 (aarF domain containing kinase 1)
- CCDC50 (coiled-coil domain containing 50)
- MYT1L (myelin transcription factor 1 like)
- LOC112694756 (uncharaterized LOC112694756)
- PTPMT1 (protein tyrosine phosphatase mitochondrial 1)
- PRKCD (protein kinase C delta)
- IFT74 (intraflagellar transport 74)
- CTSB (cathepsin B)
- ZNF574 (zinc finger protein 574)
- CLC (Charcot-Leyden crystal galectin)
- MRAP (melanocortin 2 receptor accessory protein)
- DPPA5 (developmental pluripotency associated 5)
- FAM177A1 (family with sequence similarity 177 member A1)
- ZBTB12 (zinc finger and BTB domain containing 12)
- CPNE5 (copine 5)
- PRAG1 (PEAK1 related, kinase-activating pseudokinase 1)
- KCTD20 (potassium channel tetramerization domain containing 20)
- GOPC (golgi associated PDZ and coiled-coil motif containing)
- XKR8 (XK related 8)
- HINFP (histone H4 transcription factor)
- DYNC1LI2 (dynein cytoplasmic 1 light intermediate chain 2)
- METAP1D (methionyl aminopeptidase type 1D, mitochondrial)
- FST (follistatin)
- RFESD (Rieske Fe-S domain containing)
- DCAF5 (DDB1 and CUL4 associated factor 5)
- SEMA3A (semaphorin 3A)
- CYLD (CYLD lysine 63 deubiquitinase)
- PRKCB (protein kinase C beta)
- STAR (steroidogenic acute regulatory protein)
- ATG9B (autophagy related 9B)
- TSGA10IP (testis specific 10 interacting protein)
- WDR62 (WD repeat domain 62)
- DMGDH (dimethylglycine dehydrogenase)
- CDK17 (cyclin dependent kinase 17)
- BMI1 (BMI1 proto-oncogene, polycomb ring finger)
- FAM86B2 (family with sequence similarity 86 member B2)
- CASP8AP2 (caspase 8 associated protein 2)
- PANK3 (pantothenate kinase 3)
- ZC3H12B (zinc finger CCCH-type containing 12B)
- ARL4C (ARF like GTPase 4C)
- PUS1 (pseudouridine synthase 1)
- LASP1NB (LASP1 neighbor)
